# CA-68-SW47_10uM

Organism: Homo sapiens
Source: Harmonizome dataset NIBR DRUG-seq U2OS MoA Box Gene Expression Profiles
Set type: drug perturbation
Association: gene-drug perturbation associations by differential expression of gene following drug perturbation
Measurement: gene expression by RNA-seq

Dose=10uM, Sib-1893, mgluR5 Antagonists targeting GRM5 (Novartis, 5311432)

Increased expression (39):
RPL18A C19orf33 RPLP2 RPLP1 RPL38 RPL37A RPL28 RPS19 RPS15 RPL36 NHP2 RPS21 MZT2B NDUFB7 RPL34 SERP1 RPS27 COX8A RPL37 ROMO1 RPL30 RPL18 NT5DC2 TMSB10 CST3
PSMC3 FAU RPL41 RPL27 RPS29 C12orf57 ATOX1 TMEM258 BLVRB SSR4 COX6B1 MRPL52 S100A2 A1BG

Decreased expression (3):
ZNF740 MICU1 RNPS1

Link: https://pubchem.ncbi.nlm.nih.gov/compound/5311432
